Set: LJP005 BT20 3H-YM-201636-0.12
Species: Homo sapiens
Database: Enrichr library LINCS L1000 Chem Pert
Set type: genes differentially expressed after treatment with a drug or compound
Resource: https://clue.io/

Up-regulated or higher (21):
- CXCL14 (C-X-C motif chemokine ligand 14)
- FGF13 (fibroblast growth factor 13)
- FGFR3 (fibroblast growth factor receptor 3)
- FGG (fibrinogen gamma chain)
- GATM (glycine amidinotransferase)
- GLDC (glycine decarboxylase)
- HMGCS2 (3-hydroxy-3-methylglutaryl-CoA synthase 2)
- HOPX (HOP homeobox)
- IGFBP2 (insulin like growth factor binding protein 2)
- LDOC1 (LDOC1 regulator of NFKB signaling)
- MPPED2 (metallophosphoesterase domain containing 2)
- MT1F (metallothionein 1F)
- NEFL (neurofilament light chain)
- NETO2 (neuropilin and tolloid like 2)
- NQO1 (NAD(P)H quinone dehydrogenase 1)
- NR2F6 (nuclear receptor subfamily 2 group F member 6)
- PLAGL1 (PLAG1 like zinc finger 1)
- PLCB1 (phospholipase C beta 1)
- PLS3 (plastin 3)
- STC2 (stanniocalcin 2)
- TM9SF3 (transmembrane 9 superfamily member 3)

Down-regulated or lower (17):
- SLC39A8 (solute carrier family 39 member 8)
- LEFTY1 (left-right determination factor 1)
- COMP (cartilage oligomeric matrix protein)
- SLC25A13 (solute carrier family 25 member 13)
- MYO1D (myosin ID)
- CES1 (carboxylesterase 1)
- SFRP4 (secreted frizzled related protein 4)
- SNAP25 (synaptosome associated protein 25)
- LOC100272216
- RHOB (ras homolog family member B)
- SULF1 (sulfatase 1)
- NT5DC2 (5'-nucleotidase domain containing 2)
- AEBP1 (AE binding protein 1)
- JMJD6 (jumonji domain containing 6, arginine demethylase and lysine hydroxylase)
- MTA1 (metastasis associated 1)
- TSPAN1 (tetraspanin 1)
- PLAC8 (placenta associated 8)
